Organism: Homo sapiens
Source: Enrichr library Sciplex Drug Perturbation Signatures 2025
Set type: genes differentially expressed after treatment with a drug or compound
Resource: https://jaspar.elixir.no/

Up-regulated or higher (500):
REEP3, ZBTB7A, EREG, SRSF10, DICER1, NDUFAF5, CMIP, DRC8, GRID1, PABPC1, RPLP1, DSTN, CKAP5, UBC, GOLM1, DGKD, TET3, PSMC4, JMJD1C, TTC7B, DSPP, GTSE1, RTF1, RBL1, KPNB1,
MCMBP, SKA2, SET, MYO1B, DNAJC2, NEIL3, TBX18, PPP1R12A, EML6, SPPL3, GKAP1, ELP5, THOC2, HNRNPU, WWOX, KIAA1671, MB21D2, FTH1, KRT7, EIF1, KNTC1, EEF2, CERS6, PRKD2, VMP1,
TUBA1B, TMEM120B, DHX57, APPBP2, FLNB, FMN1, MEIS2, ARFGEF2, HRNR, SEMA3C, PDE4B, ANLN, PKN2, MMS22L, RRM1, POLE, BICDL1, UCK2, LRRFIP1, EAPP, GGA3, SLFN5, ZFYVE16, CBX1, CAVIN1,
CCND3, HSPH1, CLN6, PIP4K2A, ATAD1, TACC1, HNRNPA1, EPB41L4A, CTDSPL, MGST1, NCBP3, HSP90B1, DDI2, PSPC1, MBNL1, SEC61A1, NUFIP2, NPEPPS, SRRM2, WASF2, HNRNPD, IQGAP1, PPP2R1A, NLK, GRK5,
PRRC2C, RPS5, SSBP3, KIF13B, FAM120A, HLTF, FAR1, CEACAM6, POLK, MYOF, NRCAM, BTN3A3, ATP2B4, SLC4A7, GTF3C2, PRKCE, FCF1, SNRNP70, ABL1, BARD1, DHX9, ALDH3A2, RHOA, KIF21A, SFSWAP,
RAP1GDS1, PRKAR1B, SPTBN1, CENPF, DPP9, MSH2, RACK1, SIK3, PRDM2, TRIM66, ACTN4, PTGR1, SAPCD2, DDX56, MARK2, CYP1B1, FUBP1, ATP2C1, TAOK1, ALDH3A1, PPM1B, PLCE1, RBM47, LPCAT4, ZNF668,
SLC7A7, DNMT3A, NRP1, GLO1, PPP1R9A, DIAPH3, LTBR, CREBBP, APAF1, EEIG2, TPX2, FANCC, FOXM1, ALDH3B1, BIRC6, BBX, MELK, ANKRD11, DBF4B, SLC16A1, S100A10, CDH17, PDXDC1, TMX1, PDZD8,
TRAP1, RPL27A, NOSIP, DYNC1H1, BOLA3, NETO2, FTO, EIF2S3, RTN3, TPI1, DHX36, EBPL, SRPK1, UVRAG, ANKRD50, RAD23B, PCYT1A, ARB2A, LRRK1, CD109, VPS13B, MAP2K2, ACTG1, TXNRD1, UBE4B,
PLSCR1, COX15, RLF, ARPC2, ARID1A, FOXRED2, XIAP, MED13L, CREM, RFC5, SLC12A2, SEC11A, RANBP2, MAML3, CLTC, HSP90AB1, H3-3B, PRAG1, PURA, ZNF281, UQCRH, RAB10, PLAA, HERC4, BRCA1,
LRIF1, CNNM1, THRAP3, PTMS, ZMIZ1, NR2C1, AKR1C3, KIFAP3, CKAP2L, PCDHB16, PRPF40A, ALDH18A1, ALMS1, COX7C, NEMF, KAT6A, LANCL1, EEF2K, OLA1, FBXO22, ABCC1, SAMD8, LSM14A, SLC7A5, CHKA,
POU2F1, ARID1B, GNB1, CTSB, USP14, RPSA, EZH2, IPMK, GOT2, NR6A1, DIAPH1, EGLN1, SIPA1L1, EXOC4, LDAH, CAP1, QKI, SAP130, NCOA3, TM4SF18, SLC39A6, RPS14, BRIP1, SIPA1L3, P4HB,
PPM1G, XRCC6, NUP160, BRWD3, TEAD1, MARCHF7, SERPINB6, TPD52, SMCHD1, SIK2, HSP90AA1, FNBP4, FKBP4, CHCHD3, MARK3, TAF15, ABCC5, PYGL, GJD3, SUPT5H, IMMT, SMURF1, PBK, WDHD1, PKM,
KRT8, DYNC2I1, NOP56, METTL8, CKAP2, CLASP1, IGF2BP1, BASP1, CRIM1, ZNF638, OGFOD1, GPS1, MARCKS, MKI67, RNF130, HUWE1, LARP4B, SRRM1, PEPD, EIF4G1, UTP20, IDE, MICU1, ERICH1, USP47,
VPS72, LRRFIP2, AHDC1, PATL1, LRIG3, RRBP1, HADHA, KATNBL1, CEP350, NAA15, GART, ABTB3, MAP7, AHNAK, RAD21, SMARCC1, RBM15, AGR2, TOP1, NCAPD2, AKIRIN1, SPTLC2, ZNF250, MLXIP, ASPM,
CGAS, MPG, DCAF7, S100A11, RPS2, UBTD2, TAF3, RPL37A, CMTM4, FANCI, FAT1, WWTR1, DSCAM, TCF7L2, HPS5, SERGEF, GHITM, DESI2, TM4SF1, BZW2, MYL6, TPR, DEAF1, GAPDH, AHCTF1,
ABL2, PALB2, RAI14, PHTF2, SEC24D, MAP3K20, SGCD, KDM5C, IER5L, IQGAP3, DCAF17, TUFM, YWHAQ, RBFOX2, RNF13, FTL, PLEKHH2, LMNA, ACACA, YWHAB, RNGTT, ARHGAP24, SEPTIN9, SLC31A1, B4GALT5,
RTN4, PRPSAP2, CSE1L, GLI2, RBM3, XRCC5, DLG5, EIF3A, NHSL3, ANO6, ANXA1, ELF2, SRSF7, DST, DHX34, HADHB, SLC2A6, ZFAND5, GNAQ, PRIM2, ZNRF1, CCDC88A, GABRB3, EFNA5, HMGCS1,
KRT81, KIDINS220, FAM168A, RNF111, KIF14, CPLX2, CPSF6, STIL, MPRIP, RPL11, CARMIL1, EIF2S2, MESD, UBE2E1, PHGDH, ARL15, SPTAN1, FRYL, NOTCH3, YARS1, UNKL, CEP170, NAA25, MCM7, HNRNPA2B1,
PLEKHA6, SH3PXD2A, ERGIC2, NEDD4, ZWILCH, PPP6R2, PSME3IP1, OSBP, SPECC1, PIGL, SEPTIN7, TSLIG1, FN1, UBE2G1, CNOT1, ATAD5, CDC42SE2, ESF1, RNF213, PRKDC, ITPA, DLGAP3, PUS7, CLINT1, GSE1,
RPS12, POLA1, ALKBH1, GCLC, PPP4R1, DOCK1, CRYBG3, FOXN3, NEBL, TBC1D31, UNK, ZBTB38, ENO1, TK1, HELZ, TAF1D, PHB1, LARP1, GTF2F2, AKR1B10, GRB2, TAF1, ATP1B1, DAZAP1, VEZT

Down-regulated or lower (500):
EGR1 PLOD2 NUCB1 PCDH9 PTPN12 CP DENND5B RALGAPA1 NSMCE1 CSNK2A2 SBF2 ERGIC3 SHANK2 DIAPH2 NCEH1 FGB NCKAP1 TTC19 SLC12A6 UBR1 FHIT NFAT5 PSMD11 KDM5B LEPROT
LEO1 SIL1 SERPINA2 SND1 SLC20A2 CFLAR KDM2A PIK3C2A SSH1 KANK1 NR4A1 FAM107B EML2 ERMP1 ADAM15 EPB41L1 MPZL1 ACYP2 GTF2IRD1 ABCF1 SFMBT2 CNTNAP3B KCNT2 ARHGAP35 SLC38A2
ABLIM1 CLDN2 MPZ SYT1 RICTOR MIPOL1 TMEM59 LGALS1 TNRC6B RHOBTB1 TRAM1 SQSTM1 MUC5B FERMT2 CRK PLA2G4A TGFBR3 TPGS2 CORO2A CNTNAP3 SLC41A2 DCP1A PAPPA PSMB5 ADD3
PPFIBP1 NBEA VPS35L MTUS1 OSGIN2 CALR YLPM1 EDARADD MGLL VSIG2 NTS ZFHX3 SFPQ LMBR1 PRKAA1 MYADM PPCDC SMURF2 COX4I1 ABCC3 EHBP1 AHCYL1 PRKAG2 PPARG PLAUR
FBXL2 GLRX3 LAMB1 REPS1 SMAD6 UBE3C FAM169A MECP2 ARSD MYO10 PPP6R3 SHLD1 HOMER2 COMMD1 BMERB1 TKT ITFG2 ANAPC16 TNRC18 ENOSF1 MORC4 ZCCHC10 LRCH3 FRMD4A GALNT1
MAPK8 FBXL20 TUT4 FAF2 CCDC91 CLMN ANKRD44 CSPP1 PDLIM5 RPN2 RPL28 LGR4 SLC26A2 CSGALNACT1 SCMH1 TRMU ANKH XRN2 GULP1 EPHX1 PDE7B RAB11FIP1 MGST3 GPCPD1 SPPL2A
WDR44 SKIL C5 CATSPERB BPTF XBP1 ARFGEF1 ARHGAP26 PCCA RBM39 KLHL5 PTPRJ PATJ ACER3 ATP5F1C PCED1B RRAS2 DDX17 DKK1 MAN1A2 PRMT3 TBL1X ZKSCAN1 ZSWIM7 MRPS27
ANK3 LGALS3BP HSPBP1 SLC17A5 CCNI NR5A2 CYP24A1 PDXK GLYR1 UTRN LRP5 MLPH FRAS1 CYP2S1 SPATS2 RARB SPATA7 ATP2A2 WIPF1 DNAAF9 PSEN1 BAZ1B NOSTRIN RASA2 SSR4
TRAF3 CCDC7 PM20D1 CAMK2D TPCN1 TAMM41 TMX4 TP53 SCAF1 KLF6 THEM4 PHF14 GCFC2 THSD4 STOM HS2ST1 PTPRG UBE2R2 TIMP1 NOL11 CAMSAP2 PBX1 LPP MED29 TBC1D4
ELMO1 SRPK2 PDCD4 UBAP2 TPM4 SGMS1 DENND4A R3HDM2 PCNX2 MRTFA AKR1C2 NBAS SNX29 AGFG1 FADS2 EYA3 PSME4 TFPI ATP1B3 PEAK1 PELI2 TNS4 BTRC OPHN1 SESTD1
IQGAP2 SNRNP200 KIAA1328 CNOT4 MTDH CHD4 KIAA1549 LTN1 CHPT1 NHSL1 APP CACNA1D OPA3 SERINC5 SHMT1 COG7 CUX1 VCAN IMMP2L IGF1R PCSK5 NTN4 DOCK8 PECR GPRC5A
ATG10 IPO7 TMEM156 MFF IL6ST RHPN2 NINL LRP1B PLD3 COA1 TMPRSS4 DYRK1A USP9X CALD1 MPHOSPH9 NFE2L2 KIAA0319 GALNT11 COBL FGA MYO6 SPG11 SPNS1 AKAP9 THSD7A
RPS6 PISD SREBF2 RPS29 TOGARAM1 PLCB1 TAOK3 CNNM2 TRPM7 MYO1D CCDC57 RABGAP1 SEZ6L2 TOB1 MDM2 PPP2R5E LPGAT1 DCAF10 SGPP1 TM4SF4 FAM114A1 HEATR5A MED12 NDFIP1 SETDB1
ANXA4 KANSL1 ITGA3 TNFRSF10B AKR1C1 ECI1 TCP11L1 ZDHHC9 NEB SLC35F3 BSG CYP4F3 EVA1C STK24 OST4 GOLGB1 TUBD1 OXSR1 SOAT1 GPATCH8 LMNB2 WDFY3 FMNL2 AQR S100A6
ANO10 ABCC2 TM9SF3 RBBP6 CTTN PPHLN1 WDR26 DNM1 NECTIN2 FNDC3A TAX1BP1 MEF2A MORF4L2 PON2 RBMS2 NCOR1 CYBC1 GPC6 ANKMY2 SRSF4 CTSD KCNK6 BICC1 SVEP1 LMAN2
HP1BP3 GPR107 SLC25A13 PARD3 CA12 LRMDA KIF1C ETF1 CHD9 TMEM161B PTPRK PCNX1 SMOC1 FBXL17 RPL13A FCGBP ARHGEF28 MKRN1 EFR3A PHC3 SNAP25 ZSWIM5 RAP1GAP2 RAPH1 KYNU
KMT5B EZR EPS8 ASPH FBXL4 PHLPP1 EGFR NOD1 DIS3L2 GNA12 DIP2B ROBO1 TSPAN14 MAST4 RNF43 ARHGAP18 FOXP1 MYH9 CLU RAB11FIP3 SASH1 RBM28 RERE JUP VPS13C
FLNA MYO9A TMOD3 MACROD2 IBTK BCL2L1 FRMD3 ASH1L PHACTR4 YAP1 MARF1 CNTN1 GNL3L CANX RORA ZSWIM6 WDR89 NDUFS2 TBCD SELENOS ROCK2 PDIA3 PRRC2B ZBTB20 STK39
DAPK1 PELI1 MYO1E SSR3 RIN2 PRNP MAP3K13 DCBLD2 WDFY2 DNMBP ADGRA3 SEC24B VIM PMEPA1 PDK4 SLC22A3 ATRX PDE4D DCAF6 MCU ZFAND6 ITGB4 HM13 VAC14 TBC1D8
CDC42BPB SLC7A6 ABCC4 MTA3 TANK YIPF4 BLVRB NOL10 SMARCA2 ATP6V0E1 SRGAP1 FLVCR1 MUC5AC WWC1 CYSTM1 HDAC2 BMPR1B SRFBP1 ATXN3 FGG NT5C2 BCAS3 USP24 TUBGCP5 HSDL2

Gene list: A549 ABT-737 100NM 24H
